Set: Fgf23 expression of human gene mouse GSE6979 sample 520
Species: Mus musculus
Database: Enrichr library Gene Perturbations from GEO
Study: GSE6979
Set type: genes differentially expressed after knockdown, knockout, mutation or overexpression of the named gene
Resource: http://www.ncbi.nlm.nih.gov/geo/

Up-regulated or higher (363):
Abcb1b Acsl4 Acsl5 Adck1 Adgrg1 Adora1 Ak1 Alb Aldh1a1 Aldh1a7 Aldoc Ampd3 Ang Anxa5 Anxa6 Aoah Apbb1ip Apob Apobec1 Apoc1 Apoe Apoh Arl4c Atn1 Atp1a2
Atp7a Azgp1 B2m B4galnt1 B4galt6 BC094435 Bcat1 Bcat2 Bcl6 Bex4 Blnk Bmyc Bod1l Btg2 C1qa C1qb C1qc C1qtnf3 C3 Capn1 Capn5 Ccl21a Ccn2 Ccn4 Cd24a
Cd2ap Cd52 Cd53 Cd59a Cd74 Cd9 Cdc42ep4 Cdc50b Cdo1 Ceacam2 Cebpd Ces1g Cfh Cfhr4 Cfi Ckb Ckmt1 Clca1 Clcnka Cldn4 Cldn7 Cldn8 Clu Col14a1 Col5a2
Cotl1 Cp Cpe Csf2ra Csrp1 Ctsc Ctss Cxcl14 Cyb5b Cyp24a1 Cyp27b1 Cyp2d12 Cyp2s1 Cyp4b1 Cyp4b1-ps2 Cyp7b1 Cytip Cyth3 D17H6S56E-5 Ddit4 Ddx3y Degs2 Dennd2b Dipk2a Dkk3
Dnaaf10 Dnajb9 Dock7 Dr1 Dusp6 Dusp9 Efhd1 Eif2s3y Elovl6 Emb Emp1 Epas1 Epcam Errfi1 Esrp1 F2rl1 Fabp1 Fabp7 Fcgr2b Fermt2 Fga Fgg Fkbp11 Fkbp5 Fn1
Frk G6pc1 G6pdx Gadd45a Gas6 Gata3 Gc Gbp2 Gdpd3 Ggh Ghr Gjb1 Gnb5 Gpc3 Gstt1 H2-Aa H2-Ab1 H2-D1 H2-Eb1 H2-K2 H2-Q2 H2-Q7 H2-Q8 Hbb-b2 Hes1
Hfe Hnf4a Hoxb6 Hoxb9 Hoxd10 Hoxd3 Hoxd8 Hoxd9 Dap Ier3 Ifi27 Ifi30 Ifi35 Ifit1 Ifitm3 Igfbp3 Igh-VJ558 Ighm Ighv1-74 Igk-V1 Igkc Igkv4-58 Igkv4-59 Igkv6-15 Igkv6-23
Iigp1 Irf1 Irgm1 Irgm2 Itgb4 Itih2 Itpkb Jchain Kcnj1 Kcnk1 Kctd12 Kit Kitl Lamc2 Laptm4b Lcn2 Ldlr Lgals3 Lgals3bp Lima1 Llgl1 LOC433053 LOC67527 Lpar1 Lrch4
Lsm8 Ltc4s Lxn Lyz2 Maf Marcksl1 Mcm4 Mdk Mela Mgp Mgst1 Mme Msmo1 Mt2 Psap Muc1 Nav2 Ndrg2 Nfe2l1 Nfe2l2 Nfkb2 Nhsl3 Npl Nrbp2 Nrep
Hrg Nt5e Nudt4 Nup93 Ocln Id3 Osmr Mia Pcolce Pcsk6 Pdia6 Pdk1 Pea15a Per1 Pfkp Pgrmc1 Phxr5 Pigr Pla2g4a Pla2g7 Plbd1 Plcg2 Plp2 Pls3 Plscr1
Pltp Pou3f3 Prkab1 Prkd1 Prlr Prom1 Pros1 Psat1 Psmb8 Psmb9 Psph Ptger3 Ptges Pygb Ramp2 Rap1gap Rasd1 Rbm3 Rbp1 Rcn1 Reep6 Rell1 Rfk Rgcc Rgs2
Rhod Rhoj Rnase4 Rnaset2a Rnf13 Rrad Rras Rtn4 S100a11 Sall3 Scarb1 Scd2 Scmh1 Septin9 Serpina1a Serpina1b Serpina1c Serpina1e Serpinb6a Serpinb9 Sfn Spp1 Sh3bgrl Sh3bgrl2 Sim1
Sim2 Slain1 Slc12a1 Slc12a3 Slc16a7 Slc1a5 Slc27a1 Slc2a1 Slc39a8 Slc4a1 Slc60a1 Slc66a3 Smc3 Smoc2 Snx10 Sowahc Spag7 Sparcl1 Spata13 Sphk1 Spred2 Srebf1 Srst Ssr3 St3gal6
Stat1 Stat3 Stk39 Tacstd2 Tap2 Tbxas1 Tceal9 Tcf21 Tes Tfap2b Tfcp2l1 Tfpi Tgfb1 Tgif1 Tgtp1 Thbs1 Timd2 Tmem97 Tmsb10 Top3b Tpm4 Tsc22d1 Tsku Tspan12 Tspan8
Ttr Twf1 Twsg1 Tyrobp Vasp Vcam1 Vma12 Vopp1 Wfdc2 Wsb1 Zbtb16 Zfp53 Zfp930

Down-regulated or lower (237):
Ocel1, Osbpl5, Slc22a6, Col19a1, Smim1, Hoxa7, Tpgs2, Ggnbp2, Ptpn13, Slc12a7, Hdc, Guca2b, Fhit, Slco3a1, Lpin1, Xist, Arxes2, Gna14, Amy1, Npepl1, Neurl4, Ca14, Slc2a2, Frrs1, Il17ra,
Slc34a1, Wdr55, Slc4a4, Odc1, Serpinf2, Myo9a, Neu1, Ifrd2, Fos, Hsd17b11, Sfxn1, Gpd2, Slc35d1, Gpam, Rabggta, Prdx5, Sprr1a, Smpd2, Cckar, Ehhadh, Kl, Cndp2, Rgl1, Ethe1, Map1lc3a,
Akap1, Kmt5a, Smarca2, Fasn, Erv4, F5, Abhd14a, Cdh2, Gpr137b-ps, Slc22a30, Sardh, Abcd4, Lpl, Slc22a28, Sgpp1, Slc51a, Cebpz, Slc7a8, Calb1, Akr1e1, Lmo4, Pgm2, Slc1a4, Igfals, Ccnd1,
Supv3l1, Cidea, Nrip1, Aldh1a3, Rabepk, Npnt, Pde9a, Nfil3, Scaf8, Piga, Upp2, Entpd4, Pla2g6, Ttc7b, Gamt, Nr1h4, Mfhas1, Raf1, Helb, Mvd, Bmp6, Mapt, Gpc1, Shmt2, Smarcc1,
Pth1r, Xlr3b, Gk, Nt5dc2, Dnase1, Slc5a6, Ephx2, Gpd1, Ankrd33b, Vegfd, Ca3, Phtf2, Ca4, Gphn, Bmp7, Abcc3, Arhgef7, Ldaf1, Ugt1a10, Slc26a1, Hebp1, Dhfr, Cdkn2c, Tst, Hsd3b2,
Bin1, Ces1d, Hspa1a, Slc9a8, Bdnf, Krtap5-1, Prr5, Cox6a2, Rcan1, Bhmt, Cideb, Bid, Nkiras1, AI314034, Lrpap1, Mrpl35, Igf2bp1, Bhmt2, Igfbp6, Psen2, Ar, Cfd, Acad9, Rars2, Ugt2b34,
Rfng, H2-T22, Pdk4, Psca, Slc25a25, Fgfr4, Sprr2a1, Adipoq, Rngtt, Elmod3, Afm, Amfr, Baat, Jarid2, Ptk2b, Slc16a1, Adcy9, Wnk1, Thrsp, Eny2, Gpc4, Hspa1b, Palm, Slc37a4, Acvr2b,
Xpr1, Slc22a12, Pvalb, Lgals4, Msrb1, Galnt1, C79468, 4933415E08Rik, Kcnj15, Lipa, Angpt2, Invs, Ago2, Fggy, Cant1, Slc6a13, Gas1, Sh3bp2, Paqr7, Aamdc, Hgd, Man1a, Col8a1, Egfr, Mlycd,
Sdhaf1, Sypl2, Fam151a, Cish, Tmem250, Aqp4, Pzp2, Stbd1, Slc25a15, Gcnt1, Dio1, N4bp1, Pex11a, Arpp19, Ace2, Cmbl, Retn, Cmip, Lbr, Tcea3, Sprr2b, Nat8f1, Ugt2b5, Fabp3, Mrpl45,
Gcsh, Hmgcl, Acot7, Slc6a15, Faah, Socs2, Dpp4, Ak4, Nus1, Slc20a1, Anpep, Nr1h3
